Organism: Homo sapiens
Source: Enrichr library LINCS L1000 Chem Pert
Set type: genes differentially expressed after treatment with a drug or compound
Resource: https://clue.io/

Up-regulated or higher (18):
DUSP7, GZMK, CLCNKB, CBLL1, OR10J1, HBB, KLK13, ADH5, WWOX, CTBP2, JPT2, KCNK5, CLEC7A, ARHGAP33, LSM14A, EIF5A, MARS1, CARMIL1

Down-regulated or lower (6):
- ATXN7L1 (ataxin 7 like 1)
- ADAMTS8 (ADAM metallopeptidase with thrombospondin type 1 motif 8)
- LIPA (lipase A, lysosomal acid type)
- HCG4B (HLA complex group 4B)
- CCNC (cyclin C)
- LPGAT1 (lysophosphatidylglycerol acyltransferase 1)

Set: CPC012 MCF7 6H-BRD-K56196992-10.0
